# LJP006 A375 24H-sorafenib-10

Organism: Homo sapiens
Source: Enrichr library LINCS L1000 Chem Pert
Set type: genes differentially expressed after treatment with a drug or compound
Resource: https://clue.io/

Up-regulated or higher (84):
C6orf62 GADD45A SARS1 WIPI1 CRISP3 GPR143 PMAIP1 MEIS1 MAFF G0S2 FOLR1 DOK5 CASP1 ATF3 SCGB2A1 PYCR1 RGS1 ZNF91 FCMR SGCE CHI3L1 NIBAN1 JUN PCK2 CRYAB
MT1X ASS1 GFPT1 XBP1 BEX4 SLC1A4 NFIL3 VTCN1 SEL1L3 EIF5A HMOX1 MEF2C ASNS IGKV1-5 CBS GARS1 BLNK DDIT3 HDAC9 MT1F KDELR3 IFRD1 CHAC1 CTH TES
STC2 CLGN DYRK3 CEBPG IGFBP7 FHL1 GMPR HERPUD1 CFB ALDH2 TRA2A CP PHGDH FAS CPE SLPI PDGFRL ATF4 DNAJB9 CXCR4 MT1E TSC22D3 IFI27 ARMCX2 PLAGL1
CFH CLU PROM1 CELF2 ENOSF1 PPP1R15A ICAM2 NUPR1 PEG3

Down-regulated or lower (63):
ADH5, ALDOC, AQP3, ASPM, AURKA, BUB1, CCNA2, CCNF, CDCA3, CDK1, CEMIP2, CENPF, CEP55, CLCA2, CLDN18, COL4A1, COL4A2, DKK1, DLGAP5, DUSP4, ENPP2, ERBB3, FEN1, FZD7, GATA3,
GPRC5A, HMGB2, HNMT, IER3, ITGB5, KCNJ15, KIF14, KRT6B, LAMC1, MARCKSL1, MKI67, MSH6, MYRF, NCOR2, NRIP1, PLAT, PLK1, PPP3CA, PRKCA, PTPRZ1, RAD23B, RBPJ, SFTPA2, SFTPB, SKP2,
SMAD3, SPARC, STMN1, TCN1, TGFBR2, TGM2, TIAM1, TIMP3, TOP2A, TPX2, TRIB2, UBE2C, VCAN
